Organism: Homo sapiens
Source: Harmonizome dataset NIBR DRUG-seq U2OS MoA Box Gene Expression Profiles
Set type: drug perturbation
Association: gene-drug perturbation associations by differential expression of gene following drug perturbation
Measurement: gene expression by RNA-seq

Increased expression (5):
- CCNI (cyclin I)
- TXN2 (thioredoxin 2)
- S100A6 (S100 calcium binding protein A6)
- ZKSCAN1 (zinc finger with KRAB and SCAN domains 1)
- PLIN3 (perilipin 3)

Decreased expression (6):
- LRRC37B (leucine rich repeat containing 37B)
- SF3B6 (splicing factor 3b subunit 6)
- MYL6 (myosin light chain 6)
- NFKBIA (NFKB inhibitor alpha)
- ZNF740 (zinc finger protein 740)
- RXYLT1 (ribitol xylosyltransferase 1)

Set: AD-94-EX35_0.01uM
Dose=0.01uM, Pretomanid (Novartis, 456199)
Link: https://pubchem.ncbi.nlm.nih.gov/compound/456199
